# CPC012 HCC515 6H-BRD-A10330754-10.0

Organism: Homo sapiens
Source: Enrichr library LINCS L1000 Chem Pert
Set type: genes differentially expressed after treatment with a drug or compound
Resource: https://clue.io/

Up-regulated or higher (45):
- CLCNKB (chloride voltage-gated channel Kb)
- TRIM38 (tripartite motif containing 38)
- KRIT1 (KRIT1 ankyrin repeat containing)
- DKFZP434A062 (uncharacterized LOC26102)
- DSP (desmoplakin)
- LHCGR (luteinizing hormone/choriogonadotropin receptor)
- DRAM1 (DNA damage regulated autophagy modulator 1)
- KIRREL1 (kirre like nephrin family adhesion molecule 1)
- MYCBP (MYC binding protein)
- PNMA2 (PNMA family member 2)
- CELF3 (CUGBP Elav-like family member 3)
- CYP39A1 (cytochrome P450 family 39 subfamily A member 1)
- ARPC2 (actin related protein 2/3 complex subunit 2)
- CDK10 (cyclin dependent kinase 10)
- CEP57 (centrosomal protein 57)
- GNG5 (G protein subunit gamma 5)
- ESR1 (estrogen receptor 1)
- COA1 (cytochrome c oxidase assembly factor 1)
- DOK4 (docking protein 4)
- LSM14A (LSM14A mRNA processing body assembly factor)
- GNA15 (G protein subunit alpha 15)
- BPESC1 (blepharophimosis, epicanthus inversus and ptosis candidate 1)
- FGA (fibrinogen alpha chain)
- ATP2B2 (ATPase plasma membrane Ca2+ transporting 2)
- MARS1 (methionyl-tRNA synthetase 1)
- PARD3 (par-3 family cell polarity regulator)
- RC3H2 (ring finger and CCCH-type domains 2)
- ANGPT2 (angiopoietin 2)
- OGDH (oxoglutarate dehydrogenase)
- CDK16 (cyclin dependent kinase 16)
- URI1 (URI1 prefoldin like chaperone)
- NRG1 (neuregulin 1)
- ARSL (arylsulfatase L)
- ECEL1 (endothelin converting enzyme like 1)
- ARL3 (ARF like GTPase 3)
- LEPR (leptin receptor)
- ASB4 (ankyrin repeat and SOCS box containing 4)
- RAB11FIP2 (RAB11 family interacting protein 2)
- ARID4B (AT-rich interaction domain 4B)
- ACAA2 (acetyl-CoA acyltransferase 2)
- HEXIM1 (HEXIM P-TEFb complex subunit 1)
- ELK4 (ETS transcription factor ELK4)
- COPZ1 (coat protein complex I subunit zeta 1)
- SIRT3 (sirtuin 3)
- COCH (cochlin)

Down-regulated or lower (60):
- AAK1 (AP2 associated kinase 1)
- ABCA5 (ATP binding cassette subfamily A member 5)
- ABCA6 (ATP binding cassette subfamily A member 6)
- ABCG1 (ATP binding cassette subfamily G member 1)
- ADAT1 (adenosine deaminase tRNA specific 1)
- AFF1 (ALF transcription elongation factor 1)
- AKR1C2 (aldo-keto reductase family 1 member C2)
- ALDH1A3 (aldehyde dehydrogenase 1 family member A3)
- ALG8 (ALG8 alpha-1,3-glucosyltransferase)
- AOX1 (aldehyde oxidase 1)
- ARHGAP15 (Rho GTPase activating protein 15)
- ATG12 (autophagy related 12)
- ATP2A3 (ATPase sarcoplasmic/endoplasmic reticulum Ca2+ transporting 3)
- B9D2 (B9 domain containing 2)
- CALM1 (calmodulin 1)
- CD24 (CD24 molecule)
- CDC14A (cell division cycle 14A)
- CDV3 (CDV3 homolog)
- CTSS (cathepsin S)
- DNAJC4 (DnaJ heat shock protein family (Hsp40) member C4)
- DNAJC6 (DnaJ heat shock protein family (Hsp40) member C6)
- DNMT3L (DNA methyltransferase 3 like)
- DNTTIP2 (deoxynucleotidyltransferase terminal interacting protein 2)
- EPHX2 (epoxide hydrolase 2)
- GALR2 (galanin receptor 2)
- GCLC (glutamate-cysteine ligase catalytic subunit)
- HNRNPA3 (heterogeneous nuclear ribonucleoprotein A3)
- HNRNPL (heterogeneous nuclear ribonucleoprotein L)
- HOXD11 (homeobox D11)
- IDUA (alpha-L-iduronidase)
- IFT81 (intraflagellar transport 81)
- IGF2BP2 (insulin like growth factor 2 mRNA binding protein 2)
- ISG20L2 (interferon stimulated exonuclease gene 20 like 2)
- ITGA7 (integrin subunit alpha 7)
- ITGB5 (integrin subunit beta 5)
- ITPKA (inositol-trisphosphate 3-kinase A)
- LARP1 (La ribonucleoprotein 1, translational regulator)
- LILRA2 (leukocyte immunoglobulin like receptor A2)
- LINC00115 (long independently transcribed non-coding RNA 115)
- MOK (MOK protein kinase)
- NFIB (nuclear factor I B)
- NPRL3 (NPR3 like, GATOR1 complex subunit)
- NR2E3 (nuclear receptor subfamily 2 group E member 3)
- OAZ2 (ornithine decarboxylase antizyme 2)
- PIK3C2B (phosphatidylinositol-4-phosphate 3-kinase catalytic subunit type 2 beta)
- PPFIBP2 (PPFIB scaffold protein 2)
- PPIA (peptidylprolyl isomerase A)
- PTGDR (prostaglandin D2 receptor)
- PVALB (parvalbumin)
- PVR (PVR cell adhesion molecule)
- RGS10 (regulator of G protein signaling 10)
- STX1A (syntaxin 1A)
- TAOK2 (TAO kinase 2)
- TBC1D1 (TBC1 domain family member 1)
- TBP (TATA-box binding protein)
- TCF12 (transcription factor 12)
- TMEM109 (transmembrane protein 109)
- TOX4 (TOX high mobility group box family member 4)
- UBE3C (ubiquitin protein ligase E3C)
- WASHC4 (WASH complex subunit 4)
